# Understand Fda Atp7B Igrov-Cp20 GSE134029 1

Organism: Homo sapiens
Source: Enrichr library RNAseq Automatic GEO Signatures Human
Set type: genes differentially expressed between conditions of a GEO RNA-seq study

Up-regulated or higher (250):
ABHD17A, AC010970.2, ACIN1, ACOT11, AHSA1, ALKBH2, ANKRD18A, ANKRD9, APEX2, APOL2, ARFIP2, ARPC5, ASPNAT, BLOC1S3, BRD2, BRIX1, BRME1, C1orf35, CACYBP, CALM2, CARHSP1, CASP2, CCDC117, CCDC137, CCDC9,
CCND3, CCNE2, CCNL1, CDC20B, CDC25A, CDC37, CDC6, CDCA5, CDK2, CDT1, CEBPD, CENPQ, CENPU, CEP15, CHAF1A, CHMP1B, CIAO2A, CIC, CIMIP2A, CLSPN, CLTB, COLEC12, CSKMT, CTD-2062F14.2, CXXC1,
CYB561A3, DAXX, DBR1, DDX23, DDX56, DEF8, DHFR, DNAAF1, DNAJA1, DNAJB1, DNAJC9, DSN1, DUT, DVL2, E2F1, EFHD2, EFNA5, EIF2B1, EIF4A1, EIF4E2, EMP2, ESCO2, EXOSC2, FABP5, FAM149B1,
FAM43A, FAM53C, FANCB, FBXO45, FBXO5, FEM1A, FEN1, FIGNL1, FOXC1, FOXH1, FTL, FUS, GATA2, GEMIN6, GFER, GINS2, GINS4, GJC1, GMNN, GNPDA1, GPANK1, GPS2, GRWD1, GTPBP1, HAUS8,
HBEGF, HEXIM1, HINFP, IER5, IGFLR1, IMP3, INMT, INSIG1, IRF3, ISG15, JOSD1, JUN, KAT2A, KMT2D, LETM1, LSM3, MAFG, MAPK1IP1L, MARVELD3, MCM10, MCM2, MCM3, MCM4, MCM5, MCM7,
MED28, MESP1, MLX, MPV17L, MRM2, MRM3, MRNIP, MRPL44, MSL1, MT-CO1, MT-CO2, MT-CYB, MT-ND1, MT-ND2, MT-ND4, MT-ND6, MTA2, MTATP6P1, MTCH1, MTND1P23, MTND2P28, MTRNR2L1, MTRNR2L10, MTRNR2L11, MTRNR2L12,
MTRNR2L4, MTRNR2L8, MX2, MYBL2, NANOS1, NEFH, NLE1, NOC2L, NR4A2, NRSN1, NSUN5P1, NUDC, OGFR, ORC1, ORC6, PAICS, PAQR4, PASK, PAXBP1, PCLAF, PDXP, PEG10, PHF5A, PIGL, PLEKHJ1,
PLIN2, PNP, PNRC2, POLE3, POLR2J3, PPIF, PPP1R18, PSMC3IP, PSMD12, RABGGTB, RAMAC, RANBP1, RBFA, RBM15, RELT, RETREG3, RFC5, RFLNB, RGS16, RP1-152L7.5, RP11-228M15.1, RPA2, RPUSD3, RRM1, RRM2,
RSRP1, SAT1, SCAMP4, SCUBE3, SDF2, SELENOW, SF3A3, SFXN1, SHOX2, SHROOM1, SKP2, SLBP, SLC25A25, SLC39A1, SLC39A7, SLC41A1, SLC6A8, SMO, SNAPC4, SNRNP25, SNRPA1, SPG7, SRRT, STAB1, SULT1A3,
SURF6, TAF7, TCEAL9, TFAM, THOC3, THOP1, TIMM17A, TK1, TMUB2, TOMM40, TRIM52, TRIR, TSEN34, TSPYL2, TSR2, TUBA1C, TUBA4A, UNG, WDR76, YWHAH, ZNF483, ZNF490, ZNF689, ZNF8, ZWINT

Down-regulated or lower (250):
AARD, ABCB1, AC127070.1, ACAD11, ACSL3, ADAM10, ADAMTS3, ADGRG6, ADGRL2, AGAP1, AKAP6, AKNA, ALCAM, ANAPC16, ANKRD11, ANO3, AP2A2, AP2B1, APBA2, APLP2, APP, ARFGEF1, ARL4A, ASPH, ATF6,
ATP11B, ATP1B1, ATP2B1, ATP6AP2, ATP6V1C2, ATP9A, ATRX, BAZ2B, BBX, BCAT1, BMPR2, CALU, CAP2, CASK, CAVIN2, CCDC47, CCPG1, CD36, CDH2, CDK19, CENPE, CFH, CLDN1, CLGN, CLSTN1,
CMIP, CNNM2, CNTLN, COL11A1, COL5A2, CPD, CRISPLD1, CTNNA1, CUBN, CWC27, CXCL1, DDR2, DDX10, DHTKD1, DHX36, DIAPH2, DIAPH3, DNAJC1, DNAJC10, DNASE2, DSE, DSG2, DUSP6, DZIP3, ECE1,
ECPAS, EFNB2, EIF4G3, EMC1, EMP1, ENAH, EPRS1, ERC1, ERP44, ETV6, EVI5, EYA4, FAM171B, FBN1, FGF2, FILIP1, FOXN3, FRY, G2E3, GALNT1, GALNT2, GFPT1, GJA1, GLB1, GLG1,
GNAQ, GOLIM4, GOT1, GXYLT1, H1-2, HGF, HLCS, HLTF, HMGA2, HS2ST1, HSP90B1, HSPA5, HYOU1, IAH1, IGF2BP2, IGF2R, IGFBP3, IL10RB, IL27RA, ITFG1, ITGAV, ITGB1, ITGB1P1, ITGB5, JARID2,
KIAA0319L, KRCC1, KTN1, LAMB1, LAMC1, LARS1, LMAN1, LRPPRC, LRRN3, MAN2A1, MAP1B, MAP2K6, ME1, MEF2C, MIA3, MID1, MMP10, MMP16, MMP3, MPDZ, MSRB3, MUC15, MYO1B, MYO6, MYOF,
NCAM2, NFIA, NIBAN1, NME7, NRG1, NRP2, NUCB2, OS9, OSBPL6, OSBPL9, P4HA1, P4HA2, PAM, PARP15, PBXIP1, PCDH7, PCM1, PDE4D, PDIA4, PDIA6, PHKG1, PIK3CD, PKP4, POLR3B, POSTN,
PPP1R9A, PPP3CA, PRCP, PRR11, PRSS16, PSAP, PSD3, PTK2, PTPRC, QSOX1, RAD50, RBMS3, RDH11, RHOBTB3, RIMS3, SCAPER, SCLT1, SCN9A, SEC63, SEL1L, SEMA3A, SEMA3D, SEMA3E, SETD6, SEZ6L2,
SIM1, SIPA1L1, SIX1, SLC38A2, SLC44A1, SLF1, SLIT2, SMARCA1, SMARCC1, SMIM14, SNX14, SPOCK2, SPRY1, SRPK2, SSX2IP, STAG1, TAOK3, TBL1X, TCEA1, TCEA1P2, TCF12, THOC2, TLCD2, TM9SF2, TMCC1,
TMEFF2, TMEM131, TMEM200B, TMEM8B, TNFRSF19, TOM1L2, TOX, TRERF1, TRIM2, TRIM44, TTC17, TTC39B, TYW1, UBR2, UGGT1, USP40, USP53, USP9X, VGLL3, VPS13C, WWC1, XXYLT1, ZFAND3, ZFHX3, ZRANB3

Study: GSE134029
